BC-00-YH62_0.1uM
Homo sapiens, Harmonizome dataset NIBR DRUG-seq U2OS MoA Box Gene Expression Profiles

Dose=0.1uM, Nocodazole, Tubulin polymerization inhibitors;Tubulin modulator;Antimitotic Drugs;Tubulin polymerization inhibitor targeting TUBA4A, TUBB2A, TUBA1A, TUBA1B, TUBB3, TUBB4A, TUBB4B, TUBB1, TUBB6, TUBA1C, TUBA3E, TUBA3D, TUBB8, TUBB2B, TUBA3C, TUBG1, TUBG2, TUBD1, TUBA8 (Novartis, 4122)

Link: https://pubchem.ncbi.nlm.nih.gov/compound/4122
Set type: drug perturbation
Association: gene-drug perturbation associations by differential expression of gene following drug perturbation
Measurement: gene expression by RNA-seq

Increased expression (332):
MT2A, TIMP1, CDC20, HRNR, PFN1, KRT18, TGM2, CDPF1, KRTAP2-3, UPP1, SSR3, VAPA, SMAGP, MT1E, HMGA1, SDC4, PHLDA2, NME1, ATP6V0B, FBL, ETV4, RPS19BP1, EXTL3, VGF, CLMB,
TM4SF1, PLAUR, SNU13, MDH2, MYEOV, CD63, SH3BGRL3, ARPC4-TTLL3, SYTL3, LINC02762, GDF15, EXOSC4, SPHK1, PFDN2, SERTAD1, NEDD4L, ZNF593, RPS2, EBNA1BP2, CD59, PLEC, RSL1D1, CAPN15, ADRM1, PDLIM4,
MT1H, EPHA2, EFHD2, TXNRD2, PXDN, MT1X, PPP1R18, TRIB3, PHC2, EVA1A, TIMM13, FOSL1, BCL2L1, COTL1, PGP, MFSD2B, RNF145, MAP2K3, DNMBP, IRAK1, CSNK2B, SEMA4A, POLR1D, RPL31, SPNS1,
ATG101, CCL3, SH2D5, ARFGAP1, NOP16, TPD52L2, GLRX, TAGLN, PPP1R14B, TAGLN3, MORF4L2, CIAO2B, ENTR1, FOXD1, MRTO4, IFRD2, DUSP7, RHOG, PHLDA3, AURKAIP1, FASTKD4, SLC3A2, QSOX1, CXCL8, KIFC3,
HSPA8, CD44, LETM2, KRT34, RNF114, TMBIM6, RPS9, IL6, STX1A, IER2, CLIC1, MAPKAPK3, OCIAD2, CSNK1E, S100A2, FAU, PHB2, TP53RK, IMP4, ATP5F1E, WDR46, PSMD2, CIB1, MRPS34, CYP4F2,
PPIF, TMSB10, KISS1, AVPI1, ARC, SCG5, FOSB, RPLP2, COMMD5, SLC25A37, DVL1, KRT15, IFITM3, ZYX, RHOF, PSMB3, OAZ1, SZRD1, MAFF, SYNJ2, CDC42EP1, EXT1, BOP1, LRRC8A, CSRP1,
ERCC1, CORO2B, UNCX, RANBP1, ZNFX1, TRAF1, NLRP3, MMP9, RRAD, GPR3, ETV5, AUP1, CLUH, NOP10, JMJD6, CSRNP1, PCBP2, PLAU, ATAD3B, YRDC, SAA2, TWNK, UBA52, IL11, KRT17,
ELOA, GJB3, CENPB, TEX10, RHOC, RBM14-RBM4, EIF6, GOLGA7B, PNO1, CCL20, MRPL15, PRELID1, ALG3, NIBAN2, TRMT61A, CCDC86, CORO1C, DFFA, MYL12A, SYP, GSTO1, TIMM50, NHP2, PPY, PI4KB,
FXYD5, INSL4, PDCD11, EEF1AKMT4, LSM7, ZNRD2, RRP9, HGS, WDR74, MRPL24, GSTP1, NOP2, RFTN1, CCN2, PTRH1, MOGAT1, VMA21, TNFAIP1, BBC3, PPP1R15A, RAC2, LBHD1, PPAN-P2RY11, HHATL, S100A6,
CCNB1, ALPL, HPCAL1, SRRT, B4GALT2, GADD45A, CLTB, ITGA3, RRP1B, RPL37, EMILIN2, CCL4L2, BAK1, DGKI, PSMB2, ABHD14B, IMPDH1, FGF1, FRMD6, CTTN, SURF2, MYL2, AHSA1, IL1A, IL24,
RPS25, PES1, PLEK2, ZNF316, DESI2, SERF2, NFKBIE, ARL14, C11orf86, HBEGF, PSMD4, OLAH, FRMD8, RANGAP1, SCAMP3, PLK3, CXCL3, CSF2, COX7C, CUTA, OSBP2, GRWD1, MYC, PNPT1, INPP1,
TRIB1, RNF181, AREG, NUDC, RELB, NANS, CYSTM1, SEC61A1, NAA10, ATP5ME, LAMB3, PQBP1, IER3, PIM3, MYDGF, NNMT, GADD45GIP1, UCK2, NDUFB9, RNASEH2A, PSMG4, TMED3, M6PR, RBMS2, CDC42EP2,
FMNL1, LRFN4, BOLA2B, YKT6, ADAM19, ROBO4, POLR2L, NOC2L, HSP90AB1, TOLLIP, MAPKAPK2, TOR4A, ITGB5, MCL1, SEMA4B, EHD1, TNFRSF12A, XAGE1A, PI4K2A, ST3GAL3, CTU1, RAP1GAP2, AEN, MTLN, CATSPER1,
MUC12, SIPA1L1, CCND1, NOSIP, MRPL36, GUK1, KCNH8

Decreased expression (362):
TUBB, TPM1, CLPTM1L, MAGED1, TMSB4X, DHRS2, EDN2, PDLIM1, STMN1, PCLAF, CXCL14, SCD, SMIM29, GABARAP, ERG28, UBE2C, TOP2A, PLCXD1, RRM2, FZD2, CDCA3, LOXL4, IDH2, PDXK, FADS2,
ARL6IP1, TMEM37, HAPLN1, BMP4, MAB21L4, EEF1A1, CDC6, CDKN2C, JUND, FOXS1, GADD45B, MELK, HRCT1, GINS2, TUBA3C, UCP2, CACFD1, FSTL1, MCM6, WNT11, ANXA10, TPGS2, MAGED4B, TNNI3, RIMS3,
MXD3, IMPA2, CENPM, CDKN1B, LRRN1, TRIR, CLIC3, CALM2, C1orf198, PRAME, ELAVL1, SPARC, TRIM16, MARCKSL1, ARID1A, KRT80, RAB26, APOBEC3B, TUBB2B, SLC22A17, NREP, MUSK, PIF1, ID1, PIANP,
PTMA, AP1M2, HSD17B4, NOTCH3, HDLBP, TMEM106C, GSTM4, LAMA5, CLU, AMPH, FEN1, BEX3, MDK, WNT6, PARP2, LMCD1, COL1A1, CRYAB, ALDH3B1, CPA4, AKR7A2, FAM20C, RNF187, E2F1, GLIPR2,
PLCE1, TUBB4B, MCM3, ABHD4, DTYMK, SUMO2, HNRNPD, POLA2, GSDMD, LACTB, MMP24, RNPEP, SAC3D1, PFDN1, NECAB3, P4HA2, ABLIM1, SSC4D, CARHSP1, RPS3, CSDC2, SDR39U1, FXYD6-FXYD2, TNS3, DNAJB2,
TEDC2, SREBF1, RHOBTB3, P4HTM, SEPTIN3, GPC1, TPT1, VAMP1, TUBG1, GLS2, ZNF467, QPRT, GTPBP2, CIRBP, CREB3L1, GSN, LARP6, TK1, GAS6, KTN1, SYNPO, CCDC167, MCM7, COMMD3, AHNAK2,
DYSF, PDZD2, TMSB15B, DNMT1, TBL1XR1, APLP1, KCNMB4, MRAS, AKIP1, SNRPN, KRT10, CCS, HSPA1A, CBX2, CCDC3, CENPF, SLC12A7, NDUFS2, C19orf81, TYMS, RPL13A, AP1G1, RAB11FIP4, HSPB1, HYLS1,
SERPINH1, TSPAN31, USP22, CDK1, CYB5A, CKAP5, HNRNPDL, SH3BP5, UBE2I, NDN, ANP32A, VSIG10, PALLD, ACKR3, ASIC1, ZNF580, SLC38A2, SEPTIN8, ARLN, MOV10, AKR1B1, SLC25A1, FAM111A, ARMCX2, OLFML3,
CDK4, RPL34, TSEN34, JPT1, PCLO, GALNT17, LRIG1, KIF11, OS9, SDC3, IGFBP5, SMPDL3B, CCDC80, RNF115, CKS1B, SOX4, BRK1, NEURL1B, HNRNPA0, SALL2, NCKIPSD, LDLRAD4, KHDRBS1, IGSF9, TIA1,
MTHFD2, PEX11B, NXN, MAP1B, PMM1, CASTOR1, UXT, TP53I11, ZXDB, ENO2, SYNJ2BP, CLSPN, HAUS4, CSE1L, TEAD2, EFNA4, CREB3L4, STRADA, ASAH1, CNFN, IDH1, HJURP, SIVA1, OSBPL10, DDIT4,
KLHL12, CEP78, STRBP, NUAK1, CCDC34, EEF1D, HEBP1, GMPPB, E2F2, EHD2, CKAP4, SF3B1, TRIM5, RBP1, BIRC7, LSM14B, EEF1A2, ADGRB2, TCEANC2, GLO1, RCAN3, NFIB, WFS1, TRO, TRIM6-TRIM34,
SCRN2, RAB32, MTOR, UBL4A, MAGED4, CPLANE1, SMAD6, ADGRG1, TFDP1, CCM2, NAA38, USP47, AP4M1, AP2B1, SYNGR1, DHTKD1, HNRNPA2B1, KPNA2, JADE1, TUBA1C, TNNT2, SUOX, MN1, BABAM2, RAB15,
SYT17, DAG1, VAMP2, TRAF5, ROGDI, MLLT11, ANXA8L1, F2R, NDRG3, INPP5F, TMEM271, MMP2, CRELD2, AOPEP, POLR1A, ANP32E, ALOX5, KIAA0232, SSH3, SH3D19, CLDN4, P3H1, TMEM97, CTSL, FGD1,
ZC4H2, BRCA1, SHOC1, DCBLD1, ERP29, ASH2L, MFAP2, PINK1, PHGDH, RCCD1, PCK2, MTHFD1, STAU2, PRKD2, PALM, DHCR7, KIFC2, WDR6, EVL, KCNK1, SLTM, GSTZ1, ST13, TMED4, PGRMC2,
MYH10, KCNH2, MESD, LAPTM4B, ANAPC15, PARP14, NOVA1, BLOC1S6, RNF20, SACK1D, GXYLT2, CENPW
